# L1TD1

Organism: Homo sapiens
Source: CM4AI KOLF21J CRISPRi Gene Perturbation Atlas, Harmonizome

Up-regulated genes (229):
ABCB11, ABR, AGXT2, AMBN, AMBP, ANAPC5, ANGPTL5, ATP13A4, ATP6V0D2, ATP6V1D, AVP, AVPR1A, BICD2, BSCL2, BTBD16, BTK, C11orf16, C1GALT1C1L, C1orf105, C1orf141, C1QTNF9B, C2orf66, C6orf58, CALCR, CALHM3,
CASP5, CATSPER3, CATSPERH, CCDC166, CCDC190, CCDC22, CCDC27, CCR7, CCR9, CDH19, CDH26, CDK5RAP1, CDKN2D, CELA2A, CEP85, CFAP157, CFAP276, CFAP300, CIDEA, CLDN22, CLRN2, CNTN6, COL17A1, CPSF4L, CRYBB1,
CRYGA, CST4, CST7, CSTA, CTXND1, CYP4A22, CYSLTR1, DERPC, DMTN, DNAI7, DNAJC22, DNASE1L2, DTNA, EDN2, EIF4E1B, ENG, EPCIP, EPO, FADS6, FAM187B, FBXO25, FGL2, FOXA1, FOXD1, GABRA6,
GAS2L2, GAST, GH2, GJB1, GJD2, GPX6, GUCY2F, HBA2, HMGCLL1, HMX3, HNF1B, HNF4A, HOPX, HORMAD1, HRCT1, HRG, IDH3G, IFNLR1, IL19, IL33, INSM1, KCMF1, KCNA1, KLK10, KLK11,
KPNB1, KRABD1, KRT15, KRT24, KRTAP13-4, LGI4, LIPK, LMNTD1, LMOD2, LMX1B, LRRN4CL, METTL24, MFAP5, MLKL, MRPL17, MSANTD1, MTMR3, MYBPC3, MYDGF, MYH4, MYH9, MYL10, MYO16, NAP1L1, NAPSA,
NEUROG3, NHERF4, NLRP1, NMUR1, NPIPB11, NPIPB8, NT5DC4, NUDT12, NUTM2A, NXNL1, NXPE1, OC90, OR2J3, OR3A1, OR4N2, OR56B4, PADI3, PAPOLB, PARP14, PAX6, PCYOX1, PHKB, PLA1A, PODN, POU3F2,
PPP1R3G, PRB3, PTGER1, RBBP8NL, RFPL3, RGR, RHCG, RIF1, RLN3, RNF225, RORA, RPEL1, RPL6, RTL10, S100B, SAG, SAGE1, SCN1B, SEPTIN14, SH2D6, SIDT2, SKAP2, SLC11A1, SLC13A1, SLC22A17,
SLC23A3, SLC25A31, SLC26A1, SLC27A4, SLC2A12, SLC35G6, SLC39A5, SLC52A1, SLC9A3, SLCO1C1, SMCO3, SMIM30, SMIM31, SMIM47, SOWAHB, SPATA3, SPDYE11, SPRR2F, STARD3NL, SYAP1, SYT11, TAAR2, TAL2, TBATA, TBC1D28,
TBX5, TCEA3, TEKT5, TERF1, TEX12, TEX29, TGM7, TIGD5, TKTL2, TMEM115, TMEM121, TMEM184A, TMEM33, TMIGD3, TPSB2, TRIM75, TRPM2, TXLNG, TXNIP, UQCC4, UTS2R, WNT10B, XCL1, XCR1, XRN1,
YEATS4, ZNF586, ZNF778, ZNF827
